Set: CPC014 VCAP 6H-wortmannin-10.0
Species: Homo sapiens
Database: Enrichr library LINCS L1000 Chem Pert
Set type: genes differentially expressed after treatment with a drug or compound
Resource: https://clue.io/

Up-regulated or higher (21):
NOTCH1, SYK, SORBS3, ZNF79, CASP6, CACNA1I, AKR1C3, ING1, APOE, CACNG4, ZXDC, MAN2B1, ARID5B, ITPR1, GTF2E2, CCNA2, NOP14-AS1, CLEC4A, CACNG5, PKIG, XBP1

Down-regulated or lower (5):
JADE2, CPNE6, HLA-DRA, HBS1L, CORO1A
